Organism: Homo sapiens
Source: Enrichr library LINCS L1000 Chem Pert
Set type: genes differentially expressed after treatment with a drug or compound
Resource: https://clue.io/

Up-regulated or higher (65):
AASS, AKAP13, AKT1, ALG12, ALG8, ANXA2P1, ANXA2P2, ARHGAP28, ARHGEF3, ARID5B, ATF1, ATF2, ATXN2L, AVIL, BRD3OS, CA14, CAPN6, CAV2, CBLL1, CCDC144A, CCL5, CCND1, CCR9, CDC40, CDKN2D,
CENPN, CEP76, CHAC1, CNMD, CNPY2, COLGALT2, CPD, DBH, DECR2, DPT, DUSP22, EXOSC4, FERMT2, HNRNPH3, IFNAR1, KIF22, KLHL27, MAGOHB, MARS1, MTCL1, NTRK2, PAX4, PGGT1B, PLA2G2E, PLCE1,
PPFIBP1, PRPF18, PRY, RBM6, RELB, SEC23A, SEC63, SH3BP5, SYNGR3, TALDO1, TANC2, TFEB, TP53, ULK2, WASHC3

Down-regulated or lower (28):
FAM234B ADRB3 IGF1R AOAH DDX19A NTRK2 C6orf62 DLD ADCY2 CD24 RPL39L ADK ZNF83 ACKR4 IGFBP1 MBNL1 CCDC40 OPLAH ZNF821 IL16 HBS1L FPR2 RPL23AP7 CSGALNACT2 KCNN2
CD69 AP3S2 CRK

Set: CPC006 A375 24H-phorbol-12-myristate-13-acetate (pma)-10.0
